BRD-K22248406
Homo sapiens, Harmonizome dataset LINCS L1000 CMAP Chemical Perturbation Consensus Signatures

Set type: small molecule perturbation
Association: gene-small molecule associations by differential expression of gene following small molecule perturbation
Measurement: gene expression by L1000 assay

Increased expression (34):
- SYNGR3 (synaptogyrin 3)
- ANKRD34C (ankyrin repeat domain 34C)
- SPDEF (SAM pointed domain containing ETS transcription factor)
- MT1X (metallothionein 1X)
- PRKAR2B (protein kinase cAMP-dependent type II regulatory subunit beta)
- KDELR2 (KDEL endoplasmic reticulum protein retention receptor 2)
- COPS7A (COP9 signalosome subunit 7A)
- MT1M (metallothionein 1M)
- TIMELESS (timeless circadian regulator)
- IL18R1 (interleukin 18 receptor 1)
- XPNPEP1 (X-prolyl aminopeptidase 1)
- IDO1 (indoleamine 2,3-dioxygenase 1)
- CSF2RA (colony stimulating factor 2 receptor subunit alpha)
- CADM3 (cell adhesion molecule 3)
- SOX10 (SRY-box transcription factor 10)
- NPTXR (neuronal pentraxin receptor)
- FABP4 (fatty acid binding protein 4)
- WDR7 (WD repeat domain 7)
- TFAP2C (transcription factor AP-2 gamma)
- BASP1 (brain abundant membrane attached signal protein 1)
- CASQ1 (calsequestrin 1)
- SNX10 (sorting nexin 10)
- GOLGA3 (golgin A3)
- TNFAIP2 (TNF alpha induced protein 2)
- LCP1 (lymphocyte cytosolic protein 1)
- R3HDM2 (R3H domain containing 2)
- NAA16 (N-alpha-acetyltransferase 16, NatA auxiliary subunit)
- SCGB2A1 (secretoglobin family 2A member 1)
- FFAR3 (free fatty acid receptor 3)
- CLTC (clathrin heavy chain)
- FAM107A (family with sequence similarity 107 member A)
- CHFR (checkpoint with forkhead and ring finger domains)
- SPIB (Spi-B transcription factor)
- LILRB4 (leukocyte immunoglobulin like receptor B4)

Decreased expression (67):
ZDHHC6, NOX1, TMEM176A, NR0B2, AOC1, FABP1, DPEP1, VPS35, MST1, PAH, BHMT2, ITFG1, NR1I2, CCHCR1, KCNJ1, CDX2, TMEM176B, TMSB10, CACNA1H, VIL1, PPP1R14D, ATP10B, AMFR, MUC13, TBP,
DDO, CALML4, RNF186, UMOD, SERPINE2, H3-3B, CYP4F3, PLA2G5, ALDOB, MUC3A, KCNK2, CACFD1, AQP2, IL17RB, NPHS2, LY6G6D, RNF8, ACOX2, CANT1, CDHR1, LINC00667, SATB2, CEACAM5, AXIN1, PTPRO,
GATM, CEACAM1, PROZ, AVL9, GPR88, ADH5, ITGA9, PGAP2, CST8, FERMT1, CEP112, A1CF, ARSL, CDH17, BTRC, DLGAP2, SLC22A2
